LJP006 MCF10A 24H-afatinib-0.37
Homo sapiens, Enrichr library LINCS L1000 Chem Pert

Set type: genes differentially expressed after treatment with a drug or compound
Resource: https://clue.io/

Up-regulated or higher (134):
ABHD4, ACKR3, ADIRF, AHNAK, AHNAK2, AKR1C1, AKR1C2, ALDH2, ALDH3A2, ANXA4, APOL1, ATP2B4, BLVRB, C1R, C1RL, C1S, C3, CA12, CAPN1, CBLB, CD14, CD47, CELF2, CFB, CFD,
COL4A5, CP, CSTA, CTSD, CYP4B1, DCN, DDR1, DEFB1, DEPP1, EHD3, F13A1, FADS2, FAXDC2, FBLN1, GAA, GLUL, GPER1, GPM6B, GPNMB, GPR87, GPX3, GRN, GSE1, GSN, GSTM3,
GULP1, GUSBP3, H2AC6, H2BC12, H2BC5, HBB, HCAR3, HSPB8, ID1, ID2, IFITM1, KRT13, KRT19, KRT6A, LCN2, LOC100272216, LTBP1, MAOA, MATN2, MEIS1, MME, MUC1, MXRA5, NDRG1, NUPR1,
ORAI3, P4HTM, PAM, PBXIP1, PDCD4, PDGFD, PDZK1IP1, PERP, PGGHG, PIK3C2B, PLPP3, PNRC1, PPL, PRKAR2B, PROS1, PSAP, PTGES, PYCARD, RARRES1, RPL31, S100A14, S100A4, S100A9, SCD, SCGB1A1,
SCNN1A, SCPEP1, SELENOP, SERPINA3, SERPINF1, SLC16A7, SLC2A1, SLC6A8, SOD2, SOX4, SPINT1, STC1, STOM, SULT1A1, SYNE2, TFAP2A, TM7SF2, TMEM45A, TNFAIP2, TNS1, TNXB, TP63, TRIM29, TSC22D3, TXNIP,
UST, VAMP8, VAV3, VNN1, VSIG4, VTCN1, WFDC2, WIPI1, YPEL5

Down-regulated or lower (156):
MAD2L1, PDE4B, PCNA, ITGB5, UBE2C, TUBB4B, THBS1, ASF1B, DUSP4, VIM, CCNB2, DHFR, MCM2, AURKA, FOSL1, CCND1, CDKN3, GTSE1, CDC25A, SOX9, CENPU, HMGB2, AREG, MELK, RFC3,
RANBP1, MCM3, LBR, VRK1, KIF23, CKS2, SNRPB, CCNF, MKI67, GAL, RACGAP1, CCNA2, CXCL1, CSE1L, EZH2, SMC4, ANP32E, MYBL2, CENPF, PLK1, MCM7, RRM1, CDCA3, SERPINE2, AURKB,
STMN1, DTL, KIF14, MCM4, UPP1, MCM5, PCLAF, IFRD2, PHLDA2, PRPF4, RFC4, NPY, CENPN, TSPAN8, CEP55, TNC, GINS1, CDCA8, SHCBP1, PTTG1, GINS2, CDC45, DDAH1, FOXM1, EREG,
TMPO, RFC2, EIF4EBP1, ANPEP, MALL, NCAPG2, PRC1, STEAP1, CEACAM1, KIF15, H4C3, FKBP11, FANCI, FEN1, SPC25, TYMS, TOP2A, UAP1, BIRC5, TACC3, CENPA, CDC6, NEK2, USP1, CKS1B,
DUSP5, NETO2, H2AX, SRM, ANP32B, KIF18B, COTL1, HJURP, IER3, EXOSC9, PRIM1, NDC80, UBE2S, KIF20A, KIF4A, SCGB2A2, DUSP6, SEPTIN11, DBF4, ZWINT, SUV39H1, ATAD2, SPRY2, CCK, NFIB,
PARP2, DLGAP5, ESPL1, HMMR, EGR3, TPX2, CCN1, ASPM, LIG1, CDC20, DONSON, APOBEC3B, TTK, SMAGP, MCM6, BUB1, RRM2, MCM10, EXO1, ANXA3, NCAPG, FABP5, CDK1, LMNB1, SET,
SYNJ2, PHLDA1, PTPRN2, TRIP13, NCAPH, PBK
